Gene list: LJP006 SKBR3 24H-fostamatinib-10
Species: Homo sapiens
Database: Enrichr library LINCS L1000 Chem Pert
Set type: genes differentially expressed after treatment with a drug or compound
Resource: https://clue.io/

Up-regulated or higher (48):
ADIRF, ALDH1A2, ANGPTL2, CBR3, CDH3, CHST15, CHSY1, COL5A2, CPVL, CRIP1, CSTA, CXCL12, CYBA, ENPP1, EPCAM, ESR1, FGFR4, FXYD3, GAS1, GNLY, HBB, HCAR3, IGL, KCNJ15, LAMP2,
MET, MXRA5, NUCB2, OLFML3, PDE4B, PLA2G2A, PLAAT3, PON3, PTGDS, PVALB, PYGL, RHOB, S100P, SELENBP1, SELENOP, SERPINF1, SLC39A8, SLCO1B3, SPINT2, STEAP1, STK26, TFF1, TSPAN13

Down-regulated or lower (38):
- ATF3 (activating transcription factor 3)
- C6orf62 (chromosome 6 open reading frame 62)
- CCL2 (C-C motif chemokine ligand 2)
- DEPP1 (DEPP autophagy regulator 1)
- DMD (dystrophin)
- EFEMP1 (EGF-like fibulin extracellular matrix protein 1)
- EMP1 (epithelial membrane protein 1)
- ENC1 (ectodermal-neural cortex 1)
- ENO1 (enolase 1)
- FGL2 (fibrinogen like 2)
- FHL2 (four and a half LIM domains 2)
- FILIP1L (filamin A interacting protein 1 like)
- GATA2 (GATA binding protein 2)
- HSPA8 (heat shock protein family A (Hsp70) member 8)
- JUN (Jun proto-oncogene, AP-1 transcription factor subunit)
- KLF4 (KLF transcription factor 4)
- KLK5 (kallikrein related peptidase 5)
- LRRC17 (leucine rich repeat containing 17)
- LTBP1 (latent transforming growth factor beta binding protein 1)
- MAFF (MAF bZIP transcription factor F)
- MYL9 (myosin light chain 9)
- PLAT (plasminogen activator, tissue type)
- PSMB8 (proteasome 20S subunit beta 8)
- PTPRZ1 (protein tyrosine phosphatase receptor type Z1)
- RGS4 (regulator of G protein signaling 4)
- SCG2 (secretogranin II)
- SERPINE1 (serpin family E member 1)
- SGK1 (serum/glucocorticoid regulated kinase 1)
- SLC39A14 (solute carrier family 39 member 14)
- SLC7A11 (solute carrier family 7 member 11)
- SRI (sorcin)
- SST (somatostatin)
- TGFBI (transforming growth factor beta induced)
- TNFAIP3 (TNF alpha induced protein 3)
- TOX (thymocyte selection associated high mobility group box)
- TPM1 (tropomyosin 1)
- TXNIP (thioredoxin interacting protein)
- WNT5A (Wnt family member 5A)
